Egfr Downregulates K-Ras Mutated GSE113146 2
Mus musculus, Enrichr library RNAseq Automatic GEO Signatures Mouse

Study: GSE113146
Set type: genes differentially expressed between conditions of a GEO RNA-seq study

Up-regulated or higher (250):
Pabpc1, Marcksl1, Dyrk3, Pop1, Ncam1, Bin1, Pdlim4, Shroom2, GM20425, Sbsn, Nfkbiz, Adcyap1r1, Pygl, Ywhag, Gm6166, Nid1, Zdhhc2, Cd47, Anp32a, Stbd1, Disp1, Mbd1, En1, Tor4a, Zfp516,
Sdc4, Soat1, Ugt1a7c, Apol9a, Gab2, Dusp6, Vmn1r-ps128, Trf, Gm8615, Ggta1, Man1a, Plekho1, Wt1, Rbbp7, Nmnat2, Casp1, Mmp3, Ank1, Igfbp3, St3gal2, Sinhcaf, Brd2, Wasf1, Marcks, Mex3a,
Cd44, Tnfrsf23, Ndrg1, Plscr2, Neu3, Clic1, Arap2, Srgn, Capza1, Gm21451, Lhfpl2, Ifi211, Tnc, Slc16a2, Mdm2, Pkm, Slfn2, Kdm3a, Tsku, Crabp2, Plscr1, Akap12, Parp8, Aldoa, Ifitm3,
Stc2, Pim1, Fam78b, Ammecr1, Prdx1, Adamts9, Gucy1a1, Cdh3, Fam162a, Irf2bp2, Pdpn, Zfpm2, Cblb, Nradd, Tcim, Asic3, Ptprd, Egln3, Hdac1-ps, Lratd1, Bcl2l11, Hs3st1, Vegfc, Golm1, Efna5,
Serpinb1a, Speg, Angptl4, Dcn, Star, Mmp2, Ifi204, G6pdx, Tle3, Sh3kbp1, Smad3, C4b, Gm8113, Pgam1, Agap1, Erdr1x, Acsl4, Nampt, Gm9625, Rlim, Vcam1, Etv4, Kpna2rt, Myrf, Pde3b,
Ugt1a6a, Pgm2, Zc3h12a, Gabra3, Atp2b4, Spp1, Jag1, Heg1, Pappa, Ptgs2, Gpr176, Me2, Ppp1r3a, C1s1, Tes, Spry2, Tgfbr3, Slc6a17, Abcc1, Rab8b, Ivl, Cyria, Dock5, Lama4, Arhgdib,
Inhba, Slc43a3, Ak4, Cdh2, Adra2a, Stk26, Txnip, Ern1, Ctxnd1, Slit3, Raph1, Slc20a2, Gm9755, Cd14, Hmga2, Mast4, Ccl7, Btg2, Flrt2, Ldha, Fyn, Ahcyl, Gpr39, Socs3, Dagla,
Capg, Tmem181b-ps, Gm8730, Sox4, Eif2s3x, Gprc5b, Thsd1, Itga5, Etv5, Cep170, Dnajb6, Des, Tnfaip6, Nfe2l2, Cebpb, Dusp5, Nlgn2, Zyx, Hif1a, Ccl6, Ptgis, Kdm6b, Nkain1, Arg1, Atp1a3,
Saa3, Rrs1, C3, Eif4a1, Srp54a, Kctd12, RP24-560O24.2, Kcnq5, Map4k4, Slc11a2, C2, Cd53, Gars1, Apol9b, Fcgr3, Syt17, Adam22, Srpx, Ube2e3, Mtap, Itm2b, Rcor2, Sgpl1, Rplp0-ps1, Palld,
Layn, Syn1, Bmper, Smarcc1, Eif2s2, Wdr36, Mt2, Srp54b, Dpy19l1, Trim28, Ccbe1, Steap1, Pla2g7, Klhl22, Gm15280, Sik2, Gpi1, Zeb2, Arnt2, Cpxm1, Clip3, Mmp19, Pde4b, Gfpt2, Npm1

Down-regulated or lower (250):
2900026A02Rik, Abcc5, Adgrg1, Adgrg6, Ager, Agrn, AI593442, Akap5, Ankrd23, Anxa5, Aopep, Aqp5, Arhgef10, Arhgef18, Arhgef26, Arhgef6, Asah1, Atmin, Atp11a, BC067074, Bcam, Bik, Cables1, Cacul1, Cadm1,
Ccdc68, Ccdc88c, Ccdc9b, Ccn2, Cd109, Cd55, Cd74, Cdc42bpg, Cdo1, Celsr1, Chrnb1, Ckmt1, Cldn18, Clic5, Clip4, Clstn1, Cmtm4, Col4a3, Col4a4, Col8a2, Csrp1, Ctnna1, Ctnnd2, Ctr9, Ctsh,
Cyp4f39, Cytip, Dag1, Dapk2, Dennd3, Dlc1, Dnal1, Dusp3, Dusp7, Ece1, Eeig1, Efhd1, Efna1, Egfr, Eif2ak3, Emp2, Endod1, Entrep1, Epb41l5, Epn3, Eya2, Fads3, Fam174b, Fbln5, Flrt3,
Foxa2, Fuca2, Fxyd6, Fzd6, Gadd45g, Gas7, Gca, Glis2, Gramd2a, Hck, Hdac5, Hopx, Hs2st1, Hs6st1, Hspb7, Hyal1, Icam1, Igf2r, Igfbp2, Itga9, Itgb3, Itgb6, Itpkb, Josd2, Kcnk2,
Kif1a, Klhdc8a, Klhl30, Krt80, Lamb3, Lgmn, Limch1, Llgl2, Loxl4, Lpcat1, Lratd2, Lrch1, Lrpap1, Lrtm2, Ly6c1, Mab21l4, Magi3, Mal, Maob, Map2, Map3k14, Map3k5, Matn4, Mcam, Mecom,
Mfap3l, Mfge8, Mfsd2b, Mgat4b, Mmp11, Mpp7, Mrgpre, mt-Co1, mt-Nd4, mt-Nd6, Mtus1, Myh14, Myl12b, Myom1, Nav2, Nckap5, Ndnf, Ndst1, Nebl, Nectin3, Nedd9, Nipal2, Nkx2-1, Nog, Npr2,
Nrbp2, Ntn4, Ogfod1, Ogn, Otud7b, Oxct1, Papss2, Paqr7, Paqr8, Pdgfb, Pdlim2, Pink1, Pkhd1, Plekhb1, Plxnb1, Popdc2, Ppp2r2b, Prex2, Prkar1b, Prkar2a, Prkcz, Ptpn21, Ptprb, Ptprf, Ptprj,
Ptprz1, Pwwp3b, Pmp22, Pygb, Rab11fip1, Radil, Rasl11b, Rassf3, Rassf8, Rec8, Rflnb, Rhobtb1, Rin2, Robo1, Rras, Rtn4r, S100a4, Samhd1, Satb1, Scnn1a, Scnn1b, Scnn1g, Sema3b, Serinc2, Serpinb9,
Sertad4, Sftpd, Sh2d4a, Sh3bgr, Sh3rf2, Slc25a23, Slc6a14, Slc6a6, Slco3a1, Smpd1, Socs2, Sorl1, Sort1, Spint1, Spock2, Sptbn1, Sun2, Susd2, Svil, Synpo2, Tacstd2, Tanc2, Tapbp, Tceal9, Tgfb2,
Tgm2, Thbs1, Thy1, Timp2, Tinag, Tll1, Tmbim1, Tmem245, Tmem37, Tmem43, Tmprss2, Tnfrsf12a, Trpv4, Tspan15, Tspan8, Tspan9, Usp20, Usp46, Vamp8, Vnn1, Wdr19, Wipf3, Wnt11, Wnt9a, Wwc2
